Organism: Homo sapiens
Source: Harmonizome dataset LINCS L1000 CMAP Signatures of Differentially Expressed Genes for Small Molecules
Set type: small molecule perturbation
Association: gene-small molecule associations by differential expression of gene following small molecule perturbation
Measurement: gene expression by L1000 assay

Increased expression (68):
- CD200 (CD200 molecule)
- RARRES2 (retinoic acid receptor responder 2)
- TFAP2A (transcription factor AP-2 alpha)
- ZNF586 (zinc finger protein 586)
- S100A8 (S100 calcium binding protein A8)
- 1060P11.3
- GALNT3 (polypeptide N-acetylgalactosaminyltransferase 3)
- CPE (carboxypeptidase E)
- MAN2A1 (mannosidase alpha class 2A member 1)
- MMP9 (matrix metallopeptidase 9)
- TNNT1 (troponin T1, slow skeletal type)
- TXNIP (thioredoxin interacting protein)
- FMOD (fibromodulin)
- RCBTB2 (RCC1 and BTB domain containing protein 2)
- H2BC8 (H2B clustered histone 8)
- CDH1 (cadherin 1)
- RAB25 (RAB25, member RAS oncogene family)
- ATP11B (ATPase phospholipid transporting 11B (putative))
- CD24 (CD24 molecule)
- PDIA3 (protein disulfide isomerase family A member 3)
- SERPINA1 (serpin family A member 1)
- IRF6 (interferon regulatory factor 6)
- CORO1A (coronin 1A)
- KLK10 (kallikrein related peptidase 10)
- RBP1 (retinol binding protein 1)
- JUN (Jun proto-oncogene, AP-1 transcription factor subunit)
- CD74 (CD74 molecule)
- IGL (immunoglobulin lambda locus)
- NANOG (Nanog homeobox)
- PYCARD (PYD and CARD domain containing)
- NELL2 (neural EGFL like 2)
- SDC1 (syndecan 1)
- DSP (desmoplakin)
- ZHX2 (zinc fingers and homeoboxes 2)
- HLA-B (major histocompatibility complex, class I, B)
- CCND2 (cyclin D2)
- KRT23 (keratin 23)
- FN1 (fibronectin 1)
- CRABP2 (cellular retinoic acid binding protein 2)
- LMO3 (LIM domain only 3)
- RNF128 (ring finger protein 128)
- IL1RN (interleukin 1 receptor antagonist)
- ITGB7 (integrin subunit beta 7)
- PCSK1N (proprotein convertase subtilisin/kexin type 1 inhibitor)
- IGFBP5 (insulin like growth factor binding protein 5)
- SUSD4 (sushi domain containing 4)
- TRIB1 (tribbles pseudokinase 1)
- FRZB (frizzled related protein)
- KCNJ15 (potassium inwardly rectifying channel subfamily J member 15)
- TCF4 (transcription factor 4)
- KRT19 (keratin 19)
- DKK3 (dickkopf Wnt signaling pathway inhibitor 3)
- COLEC12 (collectin subfamily member 12)
- IL1B (interleukin 1 beta)
- THY1 (Thy-1 cell surface antigen)
- PBX3 (PBX homeobox 3)
- PEG3 (paternally expressed 3)
- CADM1 (cell adhesion molecule 1)
- CTSZ (cathepsin Z)
- ST6GALNAC2 (ST6 N-acetylgalactosaminide alpha-2,6-sialyltransferase 2)
- FST (follistatin)
- F11R (F11 receptor)
- MAOA (monoamine oxidase A)
- ID4 (inhibitor of DNA binding 4)
- JCHAIN (joining chain of multimeric IgA and IgM)
- MZB1 (marginal zone B and B1 cell specific protein)
- FCGBP (Fc gamma binding protein)
- ARG2 (arginase 2)

Decreased expression (101):
ACOT9 ACTN1 AGO3 AHR AKR1C3 AMD1 ANXA3 ARPP19 ATF1 ATP2B1 ATP6V0B BEX3 CAPZA2 CD59 CDC42 CDKN1B CHMP4A CHPT1 CLIC4 CTSL DKK1 DLD DNAJB1 DNAJC12 DUSP10
EBNA1BP2 ECPAS ELP1 EPB41L2 EPS8 ETNK1 FAH FOLR1 GLUD1 GNA11 GPD1L GULP1 HIGD1A HLTF HOXB7 HOXC6 HPRT1 HSPA1A IFT25 IL13RA2 IMPA1 ITGB5 KIF14 KIF2C KRT7
KYNU LACTB2 LIMS1 MAGEA6 MAP7 MARCKS MET MGLL MLF1 MRPS30 MTHFD2 NFIB NNMT NOAZFP NPY NUP62 NUP98 PAICS PBK PLAGL1 PRDX1 PRPF4 PRPS2 PSMG1 QDPR
RAB40B RFK RPS11 RPS27L SACS SF1 SLCO1B3 SMS SNAPC1 SPRY2 SRSF11 STOM SYNM TCEAL9 TCIM TFAM TFAP2B TGFBR2 TM4SF1 TOP2A UGCG USP1 USP33 WWTR1 YWHAE
ZBTB18

Set: BRD-A03436432_NCGC00182942-03_A375_24.0_h_10.0_um
